# Medroxyprogesterone acetate_RKO

Organism: Homo sapiens
Source: Harmonizome dataset Tahoe Therapeutics Tahoe 100M Perturbation Atlas
Set type: drug perturbation
Association: gene-drug perturbation associations by differential expression of gene following drug perturbation
Measurement: gene expression by RNA-seq

Medroxyprogesterone acetate perturbation in RKO cell line (Tahoe Therapeutics)

Increased expression (100):
EEF1G PABPC1 SMURF2 FLNB SERPINE1 PGK1 EEF2 ACTG1 CD68 PBX3 MT2A ANTXR2 HMGA1 PHLDA1 PKM FRMD4A P4HB RASA2 MCL1 PTK2 FLNA TMEM156 ENTPD7 SHANK1 PDIA3
MAPKAP1 ITPR3 GBE1 SRRM2 TPD52 PHC2 MYC PARD3 RBPJ MMAB LDHA NAV3 FOSL1 ANKRD17 AGO2 TMEM41B STC1 ERO1A TM4SF19 EXT1 CAPRIN2 TRIO CREB5 ARHGAP22 LOC112694756
IARS1 CACNA2D1 C2CD2 PSME4 SHC1 ANK2 HIVEP2 DLC1 PRKRIP1 PPP2R2A CDC27 NUP58 IGF2BP2 ARHGEF28 ETS1 CORO1C DGKI CRIM1 ADNP YEATS2 SRPK2 EGLN1 RTN4 MYCBP2 MACF1
PFN1 P4HA1 PALM2AKAP2 NFKBIZ AXL GSE1 MAP4K5 ERBIN NAV2 IGF2BP3 SPRY4 MYH9 RFX7 UAP1 NDRG1 GAPDH ELL2 RNF19A SPRED2 OGT AFF1 RGMB FKBP10 BBX CAPN2

Decreased expression (100):
- HSPA5 (heat shock protein family A (Hsp70) member 5)
- SEMA3A (semaphorin 3A)
- FRMD6 (FERM domain containing 6)
- HSP90B1 (heat shock protein 90 beta family member 1)
- HSP90AB1 (heat shock protein 90 alpha family class B member 1)
- RPS8 (ribosomal protein S8)
- TMSB10 (thymosin beta 10)
- NPM1 (nucleophosmin 1)
- PTMA (prothymosin alpha)
- RPL12 (ribosomal protein L12)
- RPS24 (ribosomal protein S24)
- MTAP (methylthioadenosine phosphorylase)
- RPL23 (ribosomal protein L23)
- SP100 (SP100 nuclear body protein)
- RPL7 (ribosomal protein L7)
- AHNAK (AHNAK nucleoprotein)
- HMGA2 (high mobility group AT-hook 2)
- HSP90AA1 (heat shock protein 90 alpha family class A member 1)
- ITGB1 (integrin subunit beta 1)
- INTS6 (integrator complex subunit 6)
- TPT1 (tumor protein, translationally-controlled 1)
- RPL7A (ribosomal protein L7a)
- RPL34 (ribosomal protein L34)
- RPL5 (ribosomal protein L5)
- NABP1 (nucleic acid binding protein 1)
- CANX (calnexin)
- STAT1 (signal transducer and activator of transcription 1)
- IFI16 (interferon gamma inducible protein 16)
- HNRNPA2B1 (heterogeneous nuclear ribonucleoprotein A2/B1)
- WNT2B (Wnt family member 2B)
- RPL19 (ribosomal protein L19)
- RPL32 (ribosomal protein L32)
- TTR (transthyretin)
- RPS6 (ribosomal protein S6)
- RPL31 (ribosomal protein L31)
- RPL26 (ribosomal protein L26)
- ZSWIM6 (zinc finger SWIM-type containing 6)
- RPS27A (ribosomal protein S27a)
- SLC20A2 (solute carrier family 20 member 2)
- RPL37A (ribosomal protein L37a)
- ARL6IP1 (ARL6 interacting reticulophagy regulator 1)
- RPLP2 (ribosomal protein lateral stalk subunit P2)
- ASH1L (ASH1 like histone lysine methyltransferase)
- RPL35A (ribosomal protein L35a)
- AEBP2 (AE binding protein 2)
- HSPD1 (heat shock protein family D (Hsp60) member 1)
- RSL1D1 (ribosomal L1 domain containing 1)
- PHF3 (PHD finger protein 3)
- ABL2 (ABL proto-oncogene 2, non-receptor tyrosine kinase)
- YWHAZ (tyrosine 3-monooxygenase/tryptophan 5-monooxygenase activation protein zeta)
- HNRNPH1 (heterogeneous nuclear ribonucleoprotein H1)
- VCL (vinculin)
- RPS25 (ribosomal protein S25)
- RPL10A (ribosomal protein L10a)
- ZNF438 (zinc finger protein 438)
- RPS15 (ribosomal protein S15)
- GDI2 (GDP dissociation inhibitor 2)
- DNAJA1 (DnaJ heat shock protein family (Hsp40) member A1)
- YWHAB (tyrosine 3-monooxygenase/tryptophan 5-monooxygenase activation protein beta)
- PARP14 (poly(ADP-ribose) polymerase family member 14)
- RPS17 (ribosomal protein S17)
- RPS23 (ribosomal protein S23)
- RPL9 (ribosomal protein L9)
- UBR5 (ubiquitin protein ligase E3 component n-recognin 5)
- RPLP1 (ribosomal protein lateral stalk subunit P1)
- RPS5 (ribosomal protein S5)
- SENP5 (SUMO specific peptidase 5)
- MYRFL (myelin regulatory factor like)
- BZW1 (basic leucine zipper and W2 domains 1)
- GOLGB1 (golgin B1)
- MSH4 (mutS homolog 4)
- DIAPH3 (diaphanous related formin 3)
- SF3B2 (splicing factor 3b subunit 2)
- RPL14 (ribosomal protein L14)
- GPATCH2L (G-patch domain containing 2 like)
- RPS14 (ribosomal protein S14)
- YBX1 (Y-box binding protein 1)
- RAD21 (RAD21 cohesin complex component)
- STAU1 (staufen double-stranded RNA binding protein 1)
- VIM (vimentin)
- CAP1 (cyclase associated actin cytoskeleton regulatory protein 1)
- BRIP1 (BRCA1 interacting DNA helicase 1)
- EIF1 (eukaryotic translation initiation factor 1)
- DDX3X (DEAD-box helicase 3 X-linked)
- ASPH (aspartate beta-hydroxylase)
- RIGI (RNA sensor RIG-I)
- SQSTM1 (sequestosome 1)
- EPRS1 (glutamyl-prolyl-tRNA synthetase 1)
- RPS29 (ribosomal protein S29)
- CCDC47 (coiled-coil domain containing 47)
- CSTF3 (cleavage stimulation factor subunit 3)
- RPS21 (ribosomal protein S21)
- LOC102724023 (glutamine amidotransferase class 1 domain containing 3B)
- MTHFD2L (methylenetetrahydrofolate dehydrogenase (NADP+ dependent) 2 like)
- ARPC2 (actin related protein 2/3 complex subunit 2)
- STK4 (serine/threonine kinase 4)
- SGMS2 (sphingomyelin synthase 2)
- MORF4L2 (mortality factor 4 like 2)
- CENPF (centromere protein F)
- EIF3E (eukaryotic translation initiation factor 3 subunit E)
